Organism: Homo sapiens
Source: Enrichr library LINCS L1000 Chem Pert Consensus Sigs
Set type: genes differentially expressed after treatment with a drug or compound
Resource: https://maayanlab.cloud/sigcom-lincs/#/Download

Up-regulated or higher (247):
ABCA8, ACE2, ADAMTS5, ADORA3, AGT, AKAP7, ALDH1A2, ALOX5AP, ANGPT1, ANGPTL4, ANOS1, AOC1, APLNR, AQP4, ARF3, ARHGDIB, ASF1B, ATAD2, ATP6V1D, BAALC, BMP2, CA2, CACNA1D, CAMK2N1, CAV1,
CCDC86, CCL2, CCL20, CCN3, CCNB2, CCR1, CD84, CDC20, CDC45, CDCA3, CENPE, CENPU, CFI, CHEK1, CHGB, CHI3L2, CHMP4A, CHN1, CKB, CNN3, CNPY3, COLEC12, CP, CPB1, CPM,
CPS1, CRYAB, CSGALNACT1, CSK, CTSE, CX3CR1, CXCL10, CYB5A, CYP1B1, DAB2, DLX2, DNAJA3, DNM3, EFR3A, EIF5B, ENPP2, EPB41L3, EPHA3, EPHX2, ERGIC2, F13A1, FABP7, FAM107A, FAR2, FASTKD5,
FBXO46, FCER1A, FOXG1, FXYD2, FZD5, GALNT7, GANAB, GAP43, GEM, GFAP, GJA1, GOLT1B, GPC4, GPRC5A, GPRC5B, GRIA2, HAVCR1, HBD, HMG20B, HMGCS2, HNMT, HOXA10, HOXB2, HOXB6, HOXC10,
HOXC6, HPCAL1, IGFBP5, IGLL1, IL13RA1, IL32, INSM1, IPO13, IRF8, KCNK3, KLHDC3, KLHL9, KMO, KRT81, LIMA1, LIMCH1, LMO3, LOX, LPCAT1, LRP2, LTF, LUM, LY86, MACF1, MAF,
MAFB, MAN1C1, MCM10, MEA1, MFHAS1, MGAT4A, MGP, MKNK1, MLF2, MMP13, MMP7, MPP1, MS4A4A, MT1E, MT1M, MXRA5, NAPA, NAT1, NDP, NDRG1, NECTIN3, NFATC3, NME4, NRCAM, NREP,
NT5DC2, OAZ3, OLFML3, OLIG2, OPHN1, PA2G4, PCK1, PCSK1, PDE4B, PDZK1, PGC, PIEZO2, PIN1, PIP4K2B, PKM, PLEKHA1, PLK1, PMF1, PRDX2, PRPF19, PRSS21, PSD3, PSMD3, PTPRM, PWP1,
PYROXD1, QDPR, RAB13, RAB5C, RAI14, RAPGEF5, RCAN1, RCAN2, RELB, RNASE1, RNASE2, RNASE6, RNF167, ROGDI, RPS6KA1, RTN2, RXRA, SALL1, SCGB2A2, SCGN, SELENOP, SERPINA1, SERPINB9, SEZ6L2, SF3A2,
SFTPA2, SFTPB, SFTPC, SKP2, SLC1A1, SLC1A3, SLC2A5, SLC3A1, SLC4A4, SLCO2B1, SMPDL3A, SNRNP70, SOX9, SPOCK1, SRC, SSBP2, SSX1, ST18, SULT1C2, TAGLN2, TCF4, TCIM, TDG, TDO2, TFRC,
TGM2, TLR4, TMSB15A, TNC, TNFAIP2, TNFRSF11B, TNFRSF1A, TOX3, TPST2, UBE3C, UGT8, UNG, VAMP8, VCAM1, VPS72, VSIG4, WNT5A, YWHAE, ZIC1, ZNF365, ZNF395, ZNF432

Down-regulated or lower (246):
ACAT2, ADD3, ADGRG6, AEBP1, AIDA, ALCAM, ALDH3A1, ANKS1A, ANO1, ANXA6, AREG, ARHGAP25, ARHGEF4, ARHGEF9, ARMCX1, ARPC1B, ASNS, ASXL2, ATP7A, AUTS2, BAG3, BMP6, BPIFA1, BTG3, CAST,
CCNA1, CCND2, CD48, CD55, CDH1, CDH3, CDKN1A, CFDP1, CHAC1, CHODL, CILP, CLGN, CNN1, COL10A1, COL14A1, COL16A1, COL2A1, COQ8A, CRISP3, CTSL, CUTA, CXCL13, CYCS, CYFIP2, CYP4B1,
DCPH1, DDIT4, DDR2, DDX3Y, DHRS2, DLK1, DPYSL2, DSP, DUSP1, DUSP3, DYSF, EDN1, EIF1AY, EIF3A, ELF3, ELK3, ELOVL2, ENOPH1, ENPP1, EPHA2, ETS1, F2RL1, FABP4, FABP5, FAIM,
FBXO21, FGFR1, FHL2, FOS, FOXN3, FST, FZD10, FZD6, G0S2, GALNT3, GCH1, GGH, GM2A, GNPDA1, GOLGA8A, GPI, GPR137B, GPX2, GREB1, HERC5, HMG20A, HMOX1, HSPA1A, IER5, IFRD1,
IL1B, INPP5F, ISG20, ITM2A, ITM2C, ITPR3, KCNF1, KDM3A, KDM5D, KLF5, KLF6, KLHL21, KRCC1, KRT13, KRT14, KRT15, KRT19, KRT23, KRT5, KRT6A, KRT6B, KRT8, LAMA2, LCN2, LRRC49,
LSM5, LXN, MAD1L1, MAGED2, MAOA, MAP1LC3B, MATN2, MMP12, MMP9, MNAT1, MSMO1, MUC16, MUC4, MUC5AC, MUC5B, MXI1, NAP1L1, NEU1, NFKBIE, NMRK1, NOLC1, NPC1, NPC2, NSDHL, NSG1,
NUPR1, OGFRL1, OGN, OXTR, PAN2, PCDH9, PCP4, PDGFRL, PDIA4, PELO, PERP, PGD, PHF3, PHGDH, PHLDA1, PHTF2, PJA1, PKP2, PLAT, PLK2, PLPP2, PLSCR1, PLXNC1, POLR2I, PPBP,
PRELP, PRR5L, PRR7, PRSS3, PSAP, PSCA, PTEN, PYGB, RABGAP1L, RAC1, RAP2A, RBP1, RGS1, ROBO1, RPL26L1, RPN1, RPS4Y1, RRAGD, RUNX3, S100A2, S100P, SAT1, SCD, SDCBP, SENP6,
SERPINB3, SERPINB5, SFRP1, SFRP4, SLC1A4, SLC7A11, SLK, SMAP1, SNAI2, SP100, SPATS2L, SPRR1A, SPRR1B, SPRR3, SRPX, STEAP1, STK10, STK38, STN1, TCF21, TES, TFPI, THBS4, TMEM106B, TMEM260,
TNNT1, TPBG, TRIM29, TRIOBP, TSPAN4, TSPYL5, TXN, UBE2E3, UPF3B, UPP1, USP13, USP9Y, VIM, WDR45, WFDC2, WIPI1, XPNPEP1, ZBTB38, ZFAND1, ZNF165, ZNF185

Set: ST-023431
